Gene list: Acyclovir-980 mg/kg in Saline-Rat-Bone marrow-3d
Species: Rattus norvegicus
Database: Enrichr library DrugMatrix
Set type: genes differentially expressed in rat or human cells and tissues after a compound
Resource: https://ntp.niehs.nih.gov/drugmatrix/

Up-regulated or higher (331):
Dpf1, Rpl29, Arrb2, Rgs19, Arl5c, Ctss, Cdca8, Cnn2, Mtarc2, Usp3, Mgat3, Usp2, Slc35b2, Gga3, Abt1, Abtb2, Rheb, Polr2c, Ibsp, Puf60, Shisa5, Tmem222, Dynll1, Pan3, Lsp1,
Adprs, Dusp2, Dennd4b, Ccdc59, Rps3a, Ppp1r18, Ptp4a3, Nisch, Ptpn18, Tarbp2, Nkg7, Mob2, Copz1, Mfn2, Coa5, Fermt3, Flna, Stk38, Npc2, Pgam1, Polr2g, Sptbn1, Vps9d1, Plcl2, Stip1,
Phospho1, Farsb, Sit1, Psme1, Ptgds, Mag, Cox18, Degs1, Glod5, Lcp1, Lig1, Akr1a1, Clk4, C17h6orf62-ps1, ARD1, Fmnl1, Zmat2, Sert1, Gda, Cdc42bpa, Ppp1r12c, Tln1, Agpat1, Ucp2, Polr2f,
Ptpro, Tnni2, Fancd2, Acta1, Cert1, Ostf1, Capg, Mmp9, Tk1, Luc7l2, Rnf114, Cabin1, Baat, Prr14, Pik3cd, Myl11, Stmp1, Pms2, Nptxr, Ube2r2, Alox5ap, Bpgm, Gng2, Adra1b, Ttyh3,
Tent4b, Ebf1, Pth2r, Arap1, Mvk, Marf1, Rhbdd3, Cenpt, Tyrobp, Jak3, Thada, Orm1, Hmgb1, Nap1l4, Rhog, Plac8, Slc25a36, LOC120101643, Cib1, Lamp1, Furin, Col1a1, Btf3, Prex1, Srrm2,
Rpl35a, Pgap6, Gpsm3, Mxd3, Chordc1, Zranb2, Rac1, Chd3, Slc7a9, Prcc, Dhrs1, Supt16h, Arhgdib, Rps11, Atg16l1, Serp1, Sp140, Tacr1, Pnpla2, Ppp1r21, Atp6v0b, Chd4, Smim8, Fcmr, Cstb,
Kmt2b, Cpne3, Ythdf1, Smox, Smad5, Acp5, Vim, Myo9b, Src, Prf1, Sparc, Bin1, Rtl8a, Plpp6, Ube2z, Cd53, Amfr, Rps7-ps20, Arhgap45, Mcm3ap, Tmem131l, Aif1, Lyz2, Lrg1, Lig4,
Msrb1, Pts, Septin1, Eef1g, Tmem134, Adgre5, Fbxl5, Pecr, Vwf, Limd2, Ctdsp1, Mtpn, Prr14l, Mgst1, Vps51, Ypel3, Ptpa, Bri3, Commd6, Prpsap2, Arrdc1, Zfp422, Atp6v1c1, Il16, Zc3h7a,
LOC682398, Gstp1, Pgghg, Ddi2, Taldo1, Vsir, Acta2, Lamtor1, Rab29, Cc2d1b, Lamtor4, Zup1, Atg101, Hmgb2, Kmt5c, Ivd, Tmem50a, Plbd1, Slc7a5, Bst1, Msl2, Polr1h, Rassf5, Atp13a1, Mrps5,
Tbc1d2b, Tmcc2, Sart3, Erp29, Tmpo, Map4k2, LOC498277, Oas1k, Cnp, Cyb561a3, Cotl1, Col9a2, Dennd6a, Kifc1, Fnbp4, Tnip1, Srsf11, G3bp2, Kansl2, Usp38, Sgta, Apoa1, Cdc42, Ppp1cc, Fbh1,
Popdc2, Grn, Baz1b, Atp2b1, Anapc15, Gnb1, Cln6, RT1-Da, Hbs1l, Asb8, Hal, Zfp418, Prkd3, Cox7a2l, Cbll1, Prr13, Oser1, Laptm5, Ndufb8, Rapsn, Sike1, Mrfap1, Klc2, Git2, Bach1,
Stat2, Ppp1ca, Rere, Itgb2, Blzf1, Swi5, Cd74, Btg2, Numa1, Ifrd1, Vps29, Dusp7, Tap1, Rnf10, Ldha, Txnip, Ankib1, Psmd4, Hspa5, Nlgn2, Cmtm7, Ddx27, Myof, Rraga, Sumo3,
Ddx54, Prkd2, Fbxo9, Trak2, Lypla2, Akap4, Map2k5, Med25, Alox15, LOC685548, Tmem43, Rasa3, Gripap1, Stk10, Syk, Creg1, Ap2m1, Pcyt1a, Foxm1, Cep85, Wdr1, Ncln, Tuba1b, Acyp1, Prelid1,
Pkn3, Khk, Pias1, Rhcg, Arhgef18, Rab4b

Down-regulated or lower (269):
Anp32a, Hp1bp3, Emg1, Cox5a, Nme2, Eif4a1, Alad, Nbn, Selenop, Memo1, Gabpb1, Mta2, Rab6a, RGD1563521, Aldh3a2, Gpbp1, Bcap31, Rack1, Sfpq, Ctla2a, Igfbp5, Ankmy2, Mknk1, Txn1, Hprt1,
Racgap1, Fth1, Fam174a, Isca1, Myh9, Ndufb5, Gpcpd1, Mier1, Xpo7, Fn3k, Ssr2, Nxt1, C1qa, Jchain, H2az2, Rpl12, Usp32, Rec114, Cks2, Hmgn3, Etnk1, LOC100912041, Mrps33, Asns, Mdh2,
Gusb, Usp14, Exosc7, Eri1, Lrba, Esd, Pck2, Cbfb, H1f0, Arf5, Fen1, Cxcl12, Rps10, Chmp5, Rps20, Sec22b, Brd7, Eif4e, Lsm5, Kgd4, Fbxo7, Tubb4b, Emc10, Tubb5, Tprg1l,
Papss1, Prg2, Cycs, Gadd45a, Eef1b2, Anp32e, Cops6, Emb, Zfand6, Bola1, Selenof, Ctbp1, Nedd4l, Dhrs11, Lcn2, Hspe1, Timm13, Hp, Alas2, Ppp1cb, Ube2j2, Eif3h, Pnp, Prph, Phb2,
Tmem256, Prkar2a, Arl6ip5, Hmgn1, RGD1564906, HIST1H4B, Vrk3, Ncapd2, Psma5, Srgn, Babam2, Pcbp1, Banf1, Coq3, Xpo1, Rpsa, Eif5, Rnf7, Nup210, Rnaset2, Gspt1, Rps8, Prdx2, Dnajc9, Chchd3,
Snrnp27, Skic8, C1qbp, Ap1s2, Ndufv2, Arhgap11a, Arhgap4, LOC366772, Glul, Stmn1, Atp1b1, Nfe2, Mcm5, Uqcrh, Sub1, Slpi, Srd5a3, C1qc, Fbl, Ca2, Rpl6, Slc30a9, Raly, Rabep1, Bzw2,
Rab27a, Rfc3, Nipsnap3a, Hnrnpf, Haus4, Mrpl28, Cox7b, Npy, Uba2, Rps19, Gsta2, Rps15, Dctpp1, Sephs2, Nup107, Atp5mc1, Rpl23, Sdcbp, Ccna2, Park7, Atp5mc3, Cltc, Snw1, Tfrc, Psma4,
Lyar, Csde1, C1qb, Micos10, Cdkn2c, Rpl32, Ywhah, Dnase1l3, Sdhd, Minpp1, Ifrd2, Sec23b, Mogs, Vdac3, Tmed2, Nploc4, Notch2, Sod1, Cd63, Ak2, Snx3, Pacc1, Inhbe, RGD1561181, Prdx1,
Psma6, Bola3, Ndufb10, Akt1, Sf3b3, Stag1, Mthfd2, Kel, Eif5b-ps1, Hnrnpm, Tmed9, Ldhal1, Tmem14c, Agk, Bnip3l, Pdia3, Top1, Npm1, Rpl10, Immt, Ctnnal1, Eif2s2, Tagln2, Psmc2, Rexo2,
Dstn, Rps6, Ankrd13c, Ndufa5, Rbbp7, Pabir1, Hspa8, Fgl2, Gars1, H2ax, Psmd5, Fam89b, Mki67, Ahcy, Ciao2b, Gpnmb, Rbis, Ybx3, Hk1, Mrps16, Vdac2, Dhx38, Selenow, Urod, Fzd5,
Uqcrc2, Psma2, Ints14, Tbca, Mrps23, Hdac1, Rpl10a, Mpst, Psmb7, Atg12, Anxa1, Bcas2, Ndufa3, Ctsz, HIAT1, Pgk1, Fcna, Actl6a, Canx
